Gene set: CPC006 SNUC5 6H-hdac6 inhibitor isox-10.0
Species: Homo sapiens
Database: Enrichr library LINCS L1000 Chem Pert
Set type: genes differentially expressed after treatment with a drug or compound
Resource: https://clue.io/

Up-regulated or higher (127):
- ACKR4 (atypical chemokine receptor 4)
- ALAS1 (5'-aminolevulinate synthase 1)
- ALDH7A1 (aldehyde dehydrogenase 7 family member A1)
- ALDOB (aldolase, fructose-bisphosphate B)
- ANKRA2 (ankyrin repeat family A member 2)
- ANXA7 (annexin A7)
- AP3S2 (adaptor related protein complex 3 subunit sigma 2)
- APOE (apolipoprotein E)
- ARIH1 (ariadne RBR E3 ubiquitin protein ligase 1)
- ARPP19 (cAMP regulated phosphoprotein 19)
- ASAP3 (ArfGAP with SH3 domain, ankyrin repeat and PH domain 3)
- BAP1 (BRCA1 associated deubiquitinase 1)
- BAX (BCL2 associated X, apoptosis regulator)
- BBIP1 (BBSome interacting protein 1)
- BIRC2 (baculoviral IAP repeat containing 2)
- BNIP3 (BCL2 interacting protein 3)
- C10orf95 (chromosome 10 open reading frame 95)
- C11orf71 (chromosome 11 open reading frame 71)
- C2CD2L (C2CD2 like)
- CA14 (carbonic anhydrase 14)
- CA5BP1 (carbonic anhydrase 5B pseudogene 1)
- CAPN9 (calpain 9)
- CAV1 (caveolin 1)
- CCDC144A (coiled-coil domain containing 144A)
- CCDC59 (coiled-coil domain containing 59)
- CCNA1 (cyclin A1)
- CD3E (CD3 epsilon subunit of T-cell receptor complex)
- CD8B (CD8 subunit beta)
- CDC25A (cell division cycle 25A)
- CDKN1C (cyclin dependent kinase inhibitor 1C)
- CDKN2A (cyclin dependent kinase inhibitor 2A)
- CDV3 (CDV3 homolog)
- CEP68 (centrosomal protein 68)
- CLDN15 (claudin 15)
- COL18A1 (collagen type XVIII alpha 1 chain)
- COPS8 (COP9 signalosome subunit 8)
- COQ8A (coenzyme Q8A)
- CORO1A (coronin 1A)
- CSGALNACT2 (chondroitin sulfate N-acetylgalactosaminyltransferase 2)
- CTBP1 (C-terminal binding protein 1)
- CYLC1 (cylicin 1)
- CYP51A1 (cytochrome P450 family 51 subfamily A member 1)
- DAG1 (dystroglycan 1)
- DICER1 (dicer 1, ribonuclease III)
- DNAH3 (dynein axonemal heavy chain 3)
- DNASE1L3 (deoxyribonuclease 1L3)
- DTNA (dystrobrevin alpha)
- DYNC1LI2 (dynein cytoplasmic 1 light intermediate chain 2)
- ERBB3 (erb-b2 receptor tyrosine kinase 3)
- ESRRA (estrogen related receptor alpha)
- FBXO24 (F-box protein 24)
- FOXO4 (forkhead box O4)
- FRMPD1 (FERM and PDZ domain containing 1)
- FRS2 (fibroblast growth factor receptor substrate 2)
- FYN (FYN proto-oncogene, Src family tyrosine kinase)
- FZD9 (frizzled class receptor 9)
- GADD45A (growth arrest and DNA damage inducible alpha)
- GHR (growth hormone receptor)
- GNAI2 (G protein subunit alpha i2)
- GNAQ (G protein subunit alpha q)
- GTF2E2 (general transcription factor IIE subunit 2)
- GTF2H3 (general transcription factor IIH subunit 3)
- HERC6 (HECT and RLD domain containing E3 ubiquitin protein ligase family member 6)
- HFE (homeostatic iron regulator)
- HNRNPL (heterogeneous nuclear ribonucleoprotein L)
- HSPH1 (heat shock protein family H (Hsp110) member 1)
- IGFBP1 (insulin like growth factor binding protein 1)
- IGHM (immunoglobulin heavy constant mu)
- IQGAP1 (IQ motif containing GTPase activating protein 1)
- ISOC1 (isochorismatase domain containing 1)
- ITGB3 (integrin subunit beta 3)
- ITGB3BP (integrin subunit beta 3 binding protein)
- MAP3K4 (mitogen-activated protein kinase kinase kinase 4)
- NOLC1 (nucleolar and coiled-body phosphoprotein 1)
- NR0B1 (nuclear receptor subfamily 0 group B member 1)
- NR0B2 (nuclear receptor subfamily 0 group B member 2)
- NR2F6 (nuclear receptor subfamily 2 group F member 6)
- PLEKHJ1 (pleckstrin homology domain containing J1)
- PLP1 (proteolipid protein 1)
- PLS1 (plastin 1)
- PLS3 (plastin 3)
- PLXDC1 (plexin domain containing 1)
- PLXNA1 (plexin A1)
- PLXNB1 (plexin B1)
- PMPCA (peptidase, mitochondrial processing subunit alpha)
- PNLIPRP2 (pancreatic lipase related protein 2 (gene/pseudogene))
- PODXL (podocalyxin like)
- POLG2 (DNA polymerase gamma 2, accessory subunit)
- POLR2J (RNA polymerase II subunit J)
- POLR3F (RNA polymerase III subunit F)
- POP5 (POP5 ribonuclease P/MRP subunit)
- PPIG (peptidylprolyl isomerase G)
- PRCP (prolylcarboxypeptidase)
- PROS1 (protein S)
- PTK2B (protein tyrosine kinase 2 beta)
- RAB27A (RAB27A, member RAS oncogene family)
- RAD51C (RAD51 paralog C)
- RETREG2 (reticulophagy regulator family member 2)
- RFPL2 (ret finger protein like 2)
- RFX1 (regulatory factor X1)
- RIMS2 (regulating synaptic membrane exocytosis 2)
- RNASEH2A (ribonuclease H2 subunit A)
- SLC22A1 (solute carrier family 22 member 1)
- SLC29A1 (solute carrier family 29 member 1 (Augustine blood group))
- SLC30A10 (solute carrier family 30 member 10)
- SLC35F6 (solute carrier family 35 member F6)
- SLC38A6 (solute carrier family 38 member 6)
- SLC38A7 (solute carrier family 38 member 7)
- SLC3A2 (solute carrier family 3 member 2)
- SLC5A6 (solute carrier family 5 member 6)
- SOD2 (superoxide dismutase 2)
- SOX11 (SRY-box transcription factor 11)
- SPINK2 (serine peptidase inhibitor Kazal type 2)
- SPPL2B (signal peptide peptidase like 2B)
- SQLE (squalene epoxidase)
- SRC (SRC proto-oncogene, non-receptor tyrosine kinase)
- SRGN (serglycin)
- SRPK3 (SRSF protein kinase 3)
- ST3GAL6 (ST3 beta-galactoside alpha-2,3-sialyltransferase 6)
- STK10 (serine/threonine kinase 10)
- TAF7L (TATA-box binding protein associated factor 7 like)
- TLE1 (TLE family member 1, transcriptional corepressor)
- ZNF586 (zinc finger protein 586)
- ZNF821 (zinc finger protein 821)
- ZNF83 (zinc finger protein 83)
- ZNF862 (zinc finger protein 862)
- ZNF91 (zinc finger protein 91)

Down-regulated or lower (84):
ALMS1, HTR3A, FTSJ1, ASGR2, PRKCI, DDX19A, TM4SF1, GAP43, PPFIBP2, MAPKAPK2, POLR2E, CDHR1, FAM234B, CBS, SNU13, DOCK9, CEP164, OGT, CEP43, ITGB5, NIPSNAP1, GUF1, GABBR2, HNRNPA3, ACVR1,
AKR7A3, H3C8, AURKA, PMS2P5, FGA, JUN, KCNJ5, PLCE1, TBC1D1, ARHGEF17, MYBL2, IGF2R, DCLK2, DUSP6, SLC4A5, WASF3, TNPO2, PPIA, DDX3X, AKAP13, RRN3, PCM1, ALG12, C2CD2, GPR137,
BRCA2, CDC16, HIPK2, COA1, HFE, EIF3M, GABRR2, CEP104, AK4, UBE2L6, ATP6V1E1, IFNA2, LINC00339, CSPG5, ADSL, ASGR1, CGGBP1, DOCK6, PPP1R17, ARHGEF7, DGCR6L, CYP2A7P1, PTGES, LIPA, NRP2,
TIMM9, ITGB6, CACNG2, PC, RUVBL1, CHL1, MCF2L, ITGA2B, ERLIN1
